# medrysone-4727

Organism: Homo sapiens
Source: Harmonizome dataset CMAP Signatures of Differentially Expressed Genes for Small Molecules
Set type: small molecule perturbation
Association: gene-small molecule associations by differential expression of gene following small molecule perturbation
Measurement: gene expression by microarray

Increased expression (98):
SPTBN5, RND1, PTPN1, PURG, RNF125, GRM7, HLCS, MYL4, CPNE7, ZNF440, NECTIN1, KLF9, ITGB6, CCDC71, HSPA6, A4GALT, MAPK7, EPHA5, EMP1, ZNF771, ETV4, ITIH2, PAX8, ESR1, MBD2,
ADORA1, LRRFIP1, SNED1, GSK3A, BIRC3, TAT, TFEB, SPACA9, MLLT10, ZNF76, CLEC2B, SERHL2, EPB41L1, PPP2R5B, SYT12, EMID1, SATB2, MUC3A, CSF1, CDC42, VWA5A, ASIC1, SCN10A, SRC, GRB10,
CAMK1D, MUC5B, CD22, ADAMTS7, TACSTD2, DUSP6, ACADS, CALML5, ARRB1, NFATC4, PCDH1, PDE9A, CNKSR2, FBXW10B, OPCML, DGKA, FSCN1, RELB, GSDME, ZG16, HLA-DQB1, PDE4DIP, KCNK12, PRELID3A, CACNB1,
COL1A1, CARD10, DDX51, MAPT, HDAC7, RBM19, CD209, DMRT1, PSCA, ELOA2, SLC18A3, ADAM12, GNG3, GNGT1, MINK1, PURA, ARHGAP26, TMEM158, CYLD, COMT, GPR85, FUT6, RIMS3

Decreased expression (99):
MBNL3, SMG1, TMEM242, SLC6A14, POLM, ZBTB44, TMEM38B, PCDHA5, LMO2, MRPS18C, PCDHB13, ZBTB6, RAB3D, TNKS2, GBP2, HMOX1, FILIP1L, BGLAP, ELP6, ADM, ZNF141, UCN, C1QTNF3, TMOD3, SMAD5,
NACA2, RUNDC3B, KDM8, CLSPN, CACNA1H, CUZD1, CCDC121, VASH1, OLFML2A, TOPORS, PGR, RFXAP, ZNF34, C19orf73, MITF, EFNA3, THNSL2, MAP3K1, ZNF506, OR2F1, HOXC10, APBB3, LIN7A, ATP8B2, HIRA,
HAMP, DMTN, CSF1R, SMR3A, PRF1, SLC25A21, PLEKHA2, GRAMD1C, ARHGEF17, LRCH1, SAMD9, GNB1L, SETD1A, S100A9, MAGI1, GRTP1, GLRA1, SLC16A7, NPY1R, DEF6, TAF13, SERGEF, PLA2G4C, PDE6B, IFI6,
CCDC85C, AFAP1, SRD5A3, MMP9, PPP1R3C, PACS1, GABPA, ZNF37BP, TSGA10, SLC67A1-AS, VASH2, PRRG2, NEAT1, H4C4, ZNF423, GSTCD, NKX3-2, STAG3L4, SPIN1, SEMA4A, CNGB3, TRAPPC14, DPY19L1P1, TRPC5
